Organism: Homo sapiens
Source: Harmonizome dataset CM4AI KOLF21J CRISPRi Gene Perturbation Atlas
Set type: gene perturbation
Association: gene-gene perturbation associations by differential expression of gene A following perturbation of gene B
Measurement: gene expression by RNA-seq

Increased expression (253):
ALOXE3, GPR61, SFTPB, KRT86, SLC8A3, FAM186A, PCDHGA12, SLC15A5, ZDHHC11B, CELA2A, PPP1R3C, MEIKIN, GATA3, KLF1, IL6, DAW1, ZMYND12, RUFY4, KCNE4, AKAP3, OXT, C5orf58, TMC3, LURAP1L, SLC22A11,
GLUD2, FGL2, KLHL35, MAGEA2, WDR87, LRRD1, GPR55, NANOS2, ALB, ROBO4, ZNF582, FER1L6, OR52H1, PCDHB9, PRODH2, TMEM151A, GNAT2, PRODH, FSCN2, GMFG, MS4A15, EDDM3A, LCN12, RGPD4, CPB2,
F2, F7, UNC45B, MYOM3, GPR151, GRXCR2, MRPL53, OR10A6, DUSP10, PERM1, PAX3, C6orf58, DMRTC1B, MSC, TNFSF15, HBA2, CIROZ, OPRM1, CAPN9, PNLIPRP1, SPATA31C2, FMO2, ABCC11, ACSL5, ADRB3,
PAPOLB, LOC124900192, ENKUR, AVPR1A, IRAG2, DRC5, SMIM47, LRRC8C-DT, CIMIP3, GLYATL1B, TMEM270, TEX55, SOFU1, AJM1, CCDC9B, GPAT3, LY6K, IMPG2, SH3TC2, GZMA, ADGRG1, TLR4, S1PR1, TMCO2, GAPDHS,
TUBA3D, TMOD4, WSCD2, TM6SF1, PRR4, NR0B1, TBX10, FAM228A, CLEC6A, SDR16C5, LTK, SMCP, DLK2, OR13H1, UTS2, PGLYRP2, TSPO2, PVRIG, YY2, FGF10, GAL3ST2, KRTAP5-10, RAD51AP2, DQX1, THTPA,
KCNS1, BTNL2, HHLA2, CLRN2, ENDOU, LGALS14, PCDHGB2, PATE1, LST1, AMER2, ABCA10, C5AR2, CD177, SLFN12L, MAGEB17, NGB, CXCR6, CTAGE9, GCOM1, GCGR, IGIP, GPR150, POU4F3, KCNA5, MEIS2,
LMX1B, GOLGA8H, GOLGA8R, GPR68, NTN5, SIGLEC15, JSRP1, SLC7A9, CALHM2, POU2AF1, RSPH10B, VWA3B, PLA1A, SPATA9, CHRNA2, CFB, NPIPA3, VWC2L, GALNT5, IRX5, MSL1, MNX1, MEIG1, PCDHGA11, IL17D,
GPAT2, GYS2, CYP27B1, SPDYE11, BMP3, TAS2R19, TREML1, HEPHL1, WNT8B, C17orf78, IFITM10, TGM1, CAPS, CD86, PADI6, CD8A, NATD1, SLC24A5, PI15, ABCB1, FTSJ1, TRIB3, TRIP10, PIN1, ENDOV,
ZFP41, TGFB2, CMKLR2, CIRSR, SCRIB, MYC, PPP1R26, PKM, SLC35A2, SHTN1, NUMA1, CLDN4, TXNL4A, UGGT1, CHMP2B, LSMEM1, CYS1, PRR14, RNF126, FGFBP3, HABP4, XYLT1, TAGLN2, SNX18, PPM1A,
HSPA4L, SDF2L1, ERAS, IL32, SPDYE10, ODAD1, PCDHA6, TMC8, CCDC85A, HCRTR1, KLHL14, FXYD1, CYP39A1, GM2A, COPS7B, LIN28A, TLK2, TOR1AIP2, BCL9L, PGBD5, ESF1, CMTR2, COL12A1, WDR1, CENPB,
CC2D1B, YEATS2, DCUN1D3

Decreased expression (121):
ALS2CL, MADCAM1, CFAP57, CASR, COL5A3, ARMCX6, PAN3, CIMAP2, LRRIQ4, LGR6, GMNC, PNLDC1, OCSTAMP, RDH16, MS4A12, WNT5B, TMIGD3, BATF2, PRSS53, LOC124902436, TTLL2, CCDC196, C2orf72, ASIC4, TLR5,
ACP2, SP140, PCDHA3, RNASE4, PLCXD3, C6orf62, IGFL4, SLC16A11, SLC25A41, ALPK2, PTGER3, MOGAT1, PKLR, ZFP92, FGR, PIWIL4, SPATA16, NAT2, AQP3, CFAP61, HSD17B3, CD248, TTC16, CDH15, LCNL1,
MEIS1, ZNF843, CCDC73, MTUS2, HELZ, C12orf42, NPIPB12, UBTD1, GNG3, SEC14L4, SLC6A16, FSTL3, PRX, PKD1L2, ARHGEF1, RMND5B, A2ML1, SNX33, H1-4, HLTF, PPP3CA, ITM2C, SYNPO2L, PRICKLE3, MYLK4,
IGF1, SMAGP, OPN1SW, TSPAN10, HAS3, RIPOR1, CCDC159, SBSPON, PCDHA9, FRRS1, TEDC1, CTNND1, USP14, KDELR3, PPL, TECTA, NOXA1, NTSR1, CSMD2, KCNN3, IGSF10, TFAP2E, KIFC3, NAA38, CEND1,
SELENOM, ZNF584, UAP1, LRP5, ETHE1, NINL, ATP6V0E1, NHERF1, RAD54L2, LDLR, MTURN, SCLT1, RPP30, DNAJA2, TCEAL7, ERV3-1, PFN2, POPDC3, CIAO3, ZNF529, TTC4

Gene set: RBL2
retinoblastoma-like 2.  (NCBI Entrez Gene Database, 5934)
